Organism: Homo sapiens
Source: CM4AI KOLF21J CRISPRi Gene Perturbation Atlas, Harmonizome

Up-regulated genes (264):
RAET1E, PCDHB14, EEF1E1, SPG11, PRSS57, TRPV5, SF3A1, SOST, TMEM132D, NOTCH2NLR, OR7D2, SH2D4A, C1orf162, FAXC, CPLX1, CLEC14A, SLFN11, SLC50A1, ABT1, SLC7A6OS, NPPA, C1QTNF9, OR56B2, SLC11A1, OPRK1,
UBQLNL, RPL41, PIGBOS1, NUTM2D, ADAM29, KLK15, KLHL7, GABRA6, WDR1, GPR183, FSTL5, BRIP1, HCRT, GBP3, IK, TPMT, CNR2, XKRX, DRC11L, SAR1A, TDRD9, ISM2, TGM3, CX3CL1, APOH,
NIBAN3, BAAT, CAVIN4, CLDN9, USP4, NPPB, ASAH2, NPIPB15, AMER2, LRRD1, TARBP1, RNF5, LOC124906892, POTEF, MICOS10-NBL1, UBXN2A, TAOK1, C22orf42, TENT5D, TTBK1, GPAT2, C1orf94, HGFAC, CCDC194, FNDC1,
FLI1, CDH10, MYO1A, GNB3, DMRTC1, CNIH3, UCHL1, ITK, NANOGNB, ITPR2, GALR3, THBD, HMGB4, CARD8, OR8D4, NME5, ABCA8, BLOC1S5, VSTM5, ZNF468, IL17REL, SOWAHB, PDLIM4, EIF3L, MT1A,
SYT15, MYBPHL, B3GNT9, PRELP, METTL26, ZNF750, PRKAR1B, EZH2, B3GALT4, B3GNT6, RNF39, FGL1, FANCL, DSG3, NPIPA8, DDHD2, STOX2, MYBPC3, KCNA2, IL1R1, CHRNA10, SHOX2, PNCK, GCN1, LTO1,
OVOL3, SPINK9, TMEM217, CIMAP2, NMUR1, FGF4, SLC30A2, DPH5, OCM2, MYCBP, SAMD14, PAG1, ANKRD40CL, BSX, APOBEC2, SLC7A11, SLC22A10, SAMHD1, C11orf52, CBLIF, GOLGA6D, PTAFR, TBC1D26, PEX11A, INSYN1,
FOXC1, CD8A, HBEGF, CPLX3, UBP1, NEURL3, LRTM3, PRR35, DHRS9, GPRIN2, BAG1, KMT2A, BEX2, GPT, GNL3L, SLC6A3, SOSTDC1, RGS4, DPEP2, GREM1, CHRND, NRDC, CASP5, FAM110D, HGD,
OTOF, CIBAR2, IFIH1, GCSAM, FAM163A, MAMLD1, RAB40AL, LMX1B, CLIC1, ZNF471, C1orf87, KCTD11, NUBP1, CPA3, ZBTB21, TGM2, SEZ6L, SREBF2, TMEM45B, UBE2L5, PAX9, MSTN, TBC1D21, RGPD4, RPL23,
LOC124902436, CHAMP1, BHLHA9, GRAPL, NTAN1, XAF1, LRRC55, SULT1A3, SLC22A14, CORO6, PACSIN2, CCDC9B, SERPINE2, TNS4, OR51I2, PNLIPRP3, SLC9D1, PRR22, RANBP3L, FCMR, TMEM236, DDX20, LYRM2, C5AR2, RFC2,
HCK, KIAA2012, ANKRD30BL, TDG, BDH2, HTR3C, GBP6, NHERF4, PLEKHS1, SAMD11, MDK, ZNF589, CRKL, BAALC, ZNF395, PMIS2, H2BC3, PDZD9, UCP2, SHMT2, ADAMTS18, ITPA, USP7, FAM107B, GOLGA6B,
SH2D6, ADGRG7, SHCBP1L, HDAC7, GOLGA6L7, UBQLN2, ATOH7, ABCC9, POLR2K, PECAM1, C10orf105, ACSL1, PDZD2, PCDHGB1

Silenced gene: DESI1
